Set: Mef2C Hypofunction Neuroimmune Produces GSE139419 1
Species: Mus musculus
Database: Enrichr library RNAseq Automatic GEO Signatures Mouse
Study: GSE139419
Set type: genes differentially expressed between conditions of a GEO RNA-seq study

Up-regulated or higher (250):
Cdkl4, Chsy3, Prkcg, Mycl, Uvrag, Gm28064, Gsto2, Gmfg, Aloxe3, Ntng2, Gm4841, P4ha2, Fkbp5, Wdr95, Abcc3, Cdh9, Mmp24, Neu4, Cchcr1, Rasgrf1, Adamts2, Spns2, Tunar, Adgra1, Gfap,
Aldh1a7, Slamf9, Fam13a, Nptx1, Prss53, Cyba, Ppp1r1b, Hbp1, Klf13, Cd274, Gm9797, Steap4, Pcsk9, Zfhx4, Ripor1, Rexo2, Rps12-ps3, Thra, Nxph4, Atp5mk, B3galt2, Atp7b, Crtac1, Spink8, Dpysl5,
Alox12b, Rplp1, Ociad2, Spon1, Fmo2, Dhrsx, Ccr1, Crhbp, Ankrd63, Epsti1, Stxbp5, Tmem119, Susd2, Arhgef28, Dbil5, Klhl26, Hpcal4, Ksr1, Clic1, Frmpd3, Styxl2, Pfkl, Fut2b, Gstm6, Mpped1,
Myo1h, Galnt14, Slc71a2, Zfp385b, Rgs14, Cnih3, Lrrn1, Mapk1, Hs6st2, Slit1, Nwd2, Apod, Cwh43, Spp1, F2r, Me3, Rxfp1, Phf8, C4b, Rhou, Ntn5, Epha7, Sulf1, Synpo2l, Ush1g,
Col6a1, Edn3, Gm44126, Prkag2, Zswim3, Tsc22d1, Nnat, Rprml, Fibcd1, Scrt2, Ctss, Adipor2, Stum, St8sia3, Neurod6, Pls3, Baiap2l1, Ptms, Tuba1a, Tnfrsf8, Matn2, Pwwp4b, Cadps2, Pmepa1, Lrg1,
Diras2, Stc1, Spock1, C1qa, Pcbp3, Arhgef25, Fancd2, Dkk3, Akr1c18, Cnih2, Rasl10a, Cpne7, Mmp17, Timp2, Ttc39c, Kctd8, Caln1, C3ar1, Sdk2, Krt9, Fam110b, Adra2c, Zc3h12d, Il6ra, Cbln2,
Mylip, Rab26, Laptm5, Wfs1, Wipf3, Vegfd, Cplx2, Prss23, Col5a3, Alox5ap, Vstm2b, Rasd2, Stac2, Cyth2, Rhox4d, Col12a1, Nos1, Slc41a3, Grb14, Pwwp2b, Camkv, Siah3, Efnb2, Togaram2, Cck,
Ptpru, Fam177a, Sst, Itgb5, Cyp26b1, G0s2, Ucp2, Clec4a3, Cotl1, Itga8, Gm34583, Spint1, Itpk1, Ntsr1, Tmsb4x, Slc11a1, Sbk3, Maff, Gcsh, Lilra5, Sebox, Igsf6, Ccng1, Plxna4, Stab1,
Ubash3b, Slc4a11, Lztr1, Kif18b, Arhgap44, Masp1, Unc93b1, Plppr2, 6430548M08Rik, Gria1, Wnt7b, Scnn1a, Islr2, Rfesd, Mdfic2, Hexb, Trim2, Rspo2, Themis2, Ifi27, Cdk14, Slco3a1, Gm8974, Pkp2, Glipr1,
Rcl1, Diablo, Gm28036, Htr1b, Mef2c, Actg1, C1qb, Drd1, Shisa6, Unc5a, C1qc, Cdk18, Mdga1, Ddn, Sipa1l3, Nhsl2, Galnt10, Cyth4, Chrd, Csf1r, Sla, Fzd7, Ndst3, Tent2-ps1, Plce1

Down-regulated or lower (250):
Abcb9 Adam33 Adcy8 Adcyap1 Adgra3 Adgrd1 Adra1b Akt2 Ankrd6 Arhgap10 Arhgap42 Arpp21 Atf7ip Atp1a1 Atp9b B3glct B4galt2 Bbln BC030499 Bcar3 C1ra C2cd4c Camk2n2 Cap2 Cartpt
Catsperz Cavin3 Ccdc136 Cckbr Ccl27a Ccl6 Ccl9 Cd302 Cdh6 Chn2 Chrm3 Cited4 Cldn22 Clu Cmya5 Cntn6 Cntnap5a Coch Col17a1 Col8a1 Coro6 Crhr1 Ctnnbip1 Cutc Cx3cl1
Dclre1a Hrh2 Dlg1 Dmgdh Dnah7b Dpf3 Dpy19l3 Dusp3 E2f8 Efna5 Egr3 Egr4 Emb Eps8l1 Etnk2 Etv4 Evi2a Exd2 F2rl2 Fam169a Fcho1 Fnbp1l Frzb Fzd10 Gabrd
Gabrg3 Galnt17 Galt Gli1 Glul Gm14117 Gm18537 Gm2004 Gm20878 Gmeb1 Gpr150 Gpr165 Hdac9 Hes3 Hkdc1 Hr Hrh1 Hs2st1 Hs3st6 Hspb7 Htr7 Ica1l Igfn1 Igsf3 Impa2
Itpkb Jak3 Kcnh5 Kcnj12 Kctd15 Kif7 Kitl Klhdc8a Krt12 Lamc2 Lamp5 Ldhb Lifr Lrrc75a Magi1 Map3k5 Mast3 Mb21d2 Medag Met Mfge8 Mlxip Mpl Mpp3 Mrpl48
Mxi1 Myl4 Mylk3 Neto2 Nfatc2 Nfya Ninl Npnt Nr2e1 Nrsn1 Nsmaf Ntng1 Nwd1 Oga Olfm2 Opn3 Osbpl5 Pacsin3 Pak5 Parm1 Parp8 Parva Pcdhb22 Pcgf5 Pcsk1
Pde7b Pdlim3 Pdp1 Pip5k1b Pisd Pitpnc1 Pknox2 Plekha2 Plk5 Plxnc1 Ppp1r26 Ppp1r37 Ppp6r1 Prag1 Prex1 Prkar1b Prmt8 Proser2 Prr16 Prtn3 Psd2 Ptgr3 Ptpn5 R3hdm2 Ramp3
Rasgef1c Rasgrf2 Rcan2 Rflnb Rgs20 Rgs4 Rgs6 Rimbp2 Rims3 Rnd1 Rnd3 Rnf38 Rpl14-ps1 Rpp14 Rps12 Rps6ka3 Rragd Rspo1 Rxfp2 S1pr1 Scn7a Sec16b Sgpp2 Shroom2 Slc23a3
Slc25a18 Slc2a5 Slit2 Sowahb Spag5 Spats2l Spred1 Stard8 Stox1 Sumf1 Susd5 Synj2 Syt17 Tafa1 Tcap Tdg Tgif2 Tlcd1 Tmem161b Tmem44 Tnfrsf19 Tnmd Tnnc1 Trim66 Trpc3
Trpc6 Tsnax Tspan11 Ttl Ucp3 Upk1b Usp43 Vcp-rs Vdr Vwa5b2 Wfdc18 Whrn Wnt9a Wsb2 Ypel4 Zar1l Zbtb12 Zdhhc2 Zdhhc8 Zeb1 Zfp459 Zfp57 Zfp69 Zfp738 Zfp874a
